# BRD-K50140147_NVP-TAE684_MCF10A_3_h_1.11_um

Organism: Homo sapiens
Source: Harmonizome dataset LINCS L1000 CMAP Signatures of Differentially Expressed Genes for Small Molecules
Set type: small molecule perturbation
Association: gene-small molecule associations by differential expression of gene following small molecule perturbation
Measurement: gene expression by L1000 assay

Increased expression (65):
1060P11.3, AHNAK, AHNAK2, ANXA6, AQP1, AQP3, ASRGL1, AZGP1, BACE2, BASP1, CA12, CD163, CD24, CDKN1B, CFD, CLC, CLCA2, CLEC3B, CLGN, CLU, CPA3, CPD, CYP26B1, DDX17, FCER1A,
FCGBP, FOXF1, GBP2, GSTM3, HOXA5, HP, IGF1R, IGFBP4, IL1R1, KRT14, KRT5, LAPTM4B, MFAP5, NEAT1, NEFH, NPDC1, OBSL1, OLFM1, OPN3, PAN2, PCOLCE2, PEG10, PERP, PLAGL1, PROM1,
RABGAP1L, REEP1, RGS2, S100A10, SCGB2A2, SELENOP, SEPTIN10, SKAP2, ST6GAL1, SYNE2, TBC1D8, TFPI, TSC22D3, TXNIP, XIST

Decreased expression (50):
SORBS2 TRIB2 EAPP PLAU CEACAM5 CDC45 JAG1 YRDC SATB1 ALDH1A3 SERPINE1 EGR2 LGALS3BP MMP12 BGN EGR3 SFRP4 RNF144A CCN1 MED13 KDM5D INHBA THBS2 RBM3 DDX3Y
CEACAM6 CXCL8 RPS4Y1 SRSF7 PIK3R1 GRIA2 ODC1 HBEGF RANBP1 FOSL1 MXRA7 NR1D2 POSTN CCNB1 ZDHHC6 SORL1 TRD TLK2 EMP1 WASF3 JUN CCN2 NREP CD83 CLDN4
